Silenced gene: NCS1
Species: Homo sapiens
Database: CM4AI KOLF21J CRISPRi Gene Perturbation Atlas, Harmonizome

Up-regulated genes (196):
CLHC1, NCF1, GH1, ABCA8, DSG3, DUOXA1, OR52K1, CEP97, TAF1B, CEP295NL, FPR2, CYP26C1, DTWD2, LDHC, PDYN, EZHIP, C3orf22, HLA-DQA1, PATE3, PPEF2, IDS, ADCYAP1, OR2L2, VSX2, PCDHGA3,
APOH, DMP1, FABP3, PAPLN, FAM167A, MYO1D, SOX9, RASL11A, HMGCL, GAS2L2, CDK2AP2, GMCL2, TTR, OLIG1, RD3, C1orf105, ANKRD30A, KCNA6, TGM7, CCDC198, FCRLB, C1orf141, TWIST1, UGT2B7, DBF4B,
SAMD7, PRSS37, LRRC73, ALOX12, FAM9B, GOLGA8J, SLC5A7, LSP1, CHRM1, RHOQ, PDP1, ZMYND10, APOL6, GEMIN5, ZNG1A, CNGB1, FGD2, SPC25, ACR, STMND1, SGPL1, TPBGL, TDRD9, HLX, SLC25A31,
GPRASP3, CNTNAP2, CLDN16, AKAIN1, PRR4, CIMIP3, RIMBP3C, KLHL30, CLN5, HSPA6, TPM1, ZNF518B, CLEC19A, NAT16, RNASE7, ZC3H12D, C6orf47, PRSS2, SERPINB2, CLEC6A, KLLN, PGR, ATP6V0D2, LIM2, SLC38A3,
F2, KCNJ9, CACNG3, IL37, SMC3, LOC124903372, EPHX3, RHOXF2B, OR2AJ1, OR5V1, CER1, RBM15B, C6, PI15, OR52E4, GATD3, UBQLNL, PLCD4, TEKT2, ZNF418, SLC38A6, TPPP3, LHFPL7, ASNSD1, AQP9,
GLE1, LOC122455340, KRTAP12-1, FBXW10, RAB41, TBX18, COX4I2, CSF3R, GLOD5, KIF23, BEND2, GPR101, ITK, PRSS54, HBG2, PCDHB1, SCYL3, TIAM2, THAP12, OR5H2, ENDOU, SMCHD1, NHLRC4, ESAM, ST6GAL1,
FGF10, SPDYE11, ALOXE3, LGALS2, ADGRB1, TPSG1, TM4SF1, ITGB2, GNG5B, SLC38A8, TBPL2, OR10G3, AKR1B10, TACR2, NLRP9, RAX, PGC, CALCA, C3AR1, HTR4, TTC24, STPG3, NPFF, INAVA, CD79A,
SLC10A5, PTH1R, RTL9, FAM163A, OCM, ZNF229, IGFBP4, SMIM22, DERPC, AVPR1B, MUCL3, FANCI, NUP210L, ZNF226, KRT14, ZNF225, MARCOL, BBS9, CCDC97, WAPL, TENT5C
